Gene list: NAMPT
Organism: Homo sapiens
Source: Harmonizome dataset CM4AI KOLF21J CRISPRi Gene Perturbation Atlas
Set type: gene perturbation
Association: gene-gene perturbation associations by differential expression of gene A following perturbation of gene B
Measurement: gene expression by RNA-seq
nicotinamide phosphoribosyltransferase. This gene encodes a protein that catalyzes the condensation of nicotinamide with 5-phosphoribosyl-1-pyrophosphate to yield nicotinamide mononucleotide, one step in the biosynthesis of nicotinamide adenine dinucleotide. The protein belongs to the nicotinic acid phosphoribosyltransferase (NAPRTase) family and is thought to be involved in many important biological processes, including metabolism, stress response and aging. This gene has a pseudogene on chromosome 10. [provided by RefSeq, Feb 2011] (NCBI Entrez Gene Database, 10135)

Increased expression (216):
CYP3A43, SMCO3, RGS8, ATP13A4, SMIM38, APOC2, KLHL1, ADAP1, LRG1, CSNK2A3, ABRA, GAL3ST2, ZCCHC12, ZNF98, SULT6B1, CNGB1, PADI1, DYNAP, PDYN, PRODH2, CD160, MILR1, SLC35G6, CD163, NYAP2,
NAPSA, SLC6A1, DUXA, TMEM176A, IGFL3, GNLY, ENTHD1, HEATR4, CD19, STKLD1, HES3, C3orf22, PTGER4, GNAT3, TDRD9, CD164L2, RGPD4, CPB1, CHL1, OCSTAMP, THRSP, NRROS, PTGFR, GJA10, ARHGAP36,
XCL1, XCL2, NFAM1, SLC30A4, ZNF880, SPINT3, TRIM73, GNG13, SPMIP9, CLXN, DNAI7, PLPP1, ZAR1, MYH6, ASB11, NOMO1, C1QTNF9B, LMNTD2, RNF227, CFAP157, H2BW1, THSD8, SMIM42, ADAMTSL4-AS2, LRRC8C-DT,
SPAAR, H3C3, ACP4, CLEC20A, TEX55, ADRB1, FOXC2, MYPN, GZMM, NUP205, SLPI, CD79A, PLCXD1, PVRIG, LBHD1, P2RY6, COL19A1, HSPB6, APOBEC4, PRRT4, ANKRD13A, WNT9B, GDF6, LRRC72, LRRC71,
PLEK2, TAS1R1, VCX3B, GLIPR1L2, NTRK1, DES, SLC6A13, TMED6, TAF7L, PCDHGA3, BAHCC1, SEC14L3, NFKB1, ZFP92, NADSYN1, C11orf91, BTNL8, STAB1, RPA4, EBF4, CH25H, CST7, EFCAB9, HSD17B13, SYNE4,
KLHL6, UTS2R, SPEF1, HAMP, PHGR1, SERPINB2, IL25, CLEC18A, CXorf58, EOMES, DRC1, SRD5A1, EIF4E1B, EFCAB12, WDR12, DMRT1, TSPYL6, CTSF, ATP10B, LHX2, SH2D1A, SH2D1B, TRIM7, EFCC1, CHST5,
PNOC, METTL21C, MYO1A, ICAM4, ASCL5, ASCL2, IL37, FAM9B, OR10G3, BTBD19, SPAG8, PNLDC1, LRRC61, LBX2, OR2G6, DIO3, GSTT2, CRYAA, OIT3, SLC22A6, TGM6, ST18, RORC, C5AR2, DCAF8L2,
ESAM, RHBDF2, AP1S2, AQP1, TMEM86B, TMEM156, LRRC38, LYZL1, CCNO, NTRK3, FA2H, ANXA2, COL26A1, FJX1, ETV7, TRPV2, IGSF9, PTDSS2, PPIC, FAM228B, SLC39A8, MCMDC2, NEIL3, NELFB, FBXW2,
ETFRF1, ZNF184, ZCCHC17, PDE9A, DEPDC5, SLC2A3, KIF2C, CYB5A, OGFR, MYCT1, RABEP1, RAB8A, MOSMO, BCL2, CWC22, EFCAB8

Decreased expression (98):
IGF1 C1orf74 EIF4EBP1 GAB3 CALB2 CHRNG ALOX15 NXPH4 CNTNAP4 RUNDC3A IL17RA SLC16A8 NDUFA6 HMGN2 PFDN2 MPL INTS8 LHX6 CHADL KIRREL2 TMPRSS11F PLPP4 DERPC ELFN2 UNC93A
GPX2 ALX4 ACTL6A MTMR11 STK26 ERRFI1 CCR5AS PCDHA3 NAMPT ZNF439 DBI CLEC2L C22orf42 SMIM22 RBBP8NL PRR35 PDF RNF112 DKKL1 AMIGO1 TTC36 BCO1 PMS1 C2CD4D TMEM215
LTB4R LOXL4 CHRNA6 TMEFF1 RAB3D SYNJ1 TMEM240 CARMIL2 PYM1 ZNF443 DCTN3 ASPG ZNF497 FAM78A PI15 TRIM69 RAP1A IDE SLC16A6 EEF1B2 LDLRAD2 LSM14B TGDS GPRC5C CREBZF
API5 PPWD1 PCMTD2 PGPEP1 UAP1 ADCK5 ZNF491 CLP1 LRRC26 SLITRK3 PTAFR CHAF1B UNC13D SLC5A6 IFI27L2 CHRNA9 ISG20 KLHL29 MIB2 PLA2G12A TALDO1 FTCDNL1 FERRY3
